# CPC014 HEPG2 6H-BRD-K32927008-10.0

Organism: Homo sapiens
Source: Enrichr library LINCS L1000 Chem Pert
Set type: genes differentially expressed after treatment with a drug or compound
Resource: https://clue.io/

Up-regulated or higher (64):
- ANXA2P2 (annexin A2 pseudogene 2)
- CLDN15 (claudin 15)
- BCL6 (BCL6 transcription repressor)
- CAPG (capping actin protein, gelsolin like)
- LOX (lysyl oxidase)
- C1orf35 (chromosome 1 open reading frame 35)
- ATXN10 (ataxin 10)
- CCND1 (cyclin D1)
- EPOR (erythropoietin receptor)
- MIS18A (MIS18 kinetochore protein A)
- ASRGL1 (asparaginase and isoaspartyl peptidase 1)
- GJD2 (gap junction protein delta 2)
- TP53BP1 (tumor protein p53 binding protein 1)
- FAM234B (family with sequence similarity 234 member B)
- GM2A (ganglioside GM2 activator)
- CYP51A1 (cytochrome P450 family 51 subfamily A member 1)
- BCLAF1 (BCL2 associated transcription factor 1)
- AOX1 (aldehyde oxidase 1)
- FAM149B1 (family with sequence similarity 149 member B1)
- UTP14A (UTP14A small subunit processome component)
- KCTD5 (potassium channel tetramerization domain containing 5)
- ATP2B1 (ATPase plasma membrane Ca2+ transporting 1)
- SLC5A6 (solute carrier family 5 member 6)
- BMP10 (bone morphogenetic protein 10)
- RECK (reversion inducing cysteine rich protein with kazal motifs)
- POM121L9P (POM121 transmembrane nucleoporin like 9, pseudogene)
- SPAG7 (sperm associated antigen 7)
- WASHC3 (WASH complex subunit 3)
- ADAMTS7 (ADAM metallopeptidase with thrombospondin type 1 motif 7)
- ZSWIM1 (zinc finger SWIM-type containing 1)
- NPAT (nuclear protein, coactivator of histone transcription)
- ZSCAN5A (zinc finger and SCAN domain containing 5A)
- PTMA (prothymosin alpha)
- PPP2R5D (protein phosphatase 2 regulatory subunit B'delta)
- CD6 (CD6 molecule)
- MVB12B (multivesicular body subunit 12B)
- NCR1 (natural cytotoxicity triggering receptor 1)
- NPR1 (natriuretic peptide receptor 1)
- ENDOU (endonuclease, poly(U) specific)
- RAD50 (RAD50 double strand break repair protein)
- C11orf71 (chromosome 11 open reading frame 71)
- CYLD (CYLD lysine 63 deubiquitinase)
- PTPRF (protein tyrosine phosphatase receptor type F)
- EN1 (engrailed homeobox 1)
- SIGLEC8 (sialic acid binding Ig like lectin 8)
- OGFRL1 (opioid growth factor receptor like 1)
- CACNG5 (calcium voltage-gated channel auxiliary subunit gamma 5)
- ARIH1 (ariadne RBR E3 ubiquitin protein ligase 1)
- ASPN (asporin)
- BIK (BCL2 interacting killer)
- CGREF1 (cell growth regulator with EF-hand domain 1)
- INTS9 (integrator complex subunit 9)
- JPT2 (Jupiter microtubule associated homolog 2)
- APOOL (apolipoprotein O like)
- CD163 (CD163 molecule)
- KARS1 (lysyl-tRNA synthetase 1)
- COL6A2 (collagen type VI alpha 2 chain)
- ADGRE5 (adhesion G protein-coupled receptor E5)
- CCDC59 (coiled-coil domain containing 59)
- FKBP1A (FKBP prolyl isomerase 1A)
- SPICE1 (spindle and centriole associated protein 1)
- CPN2 (carboxypeptidase N subunit 2)
- MAB21L1 (mab-21 like 1)
- POLR2I (RNA polymerase II subunit I)

Down-regulated or lower (42):
- ART3 (ADP-ribosyltransferase 3 (inactive))
- MEAK7 (MTOR associated protein MEAK7)
- BTD (biotinidase)
- GMFB (glia maturation factor beta)
- ABR (ABR activator of RhoGEF and GTPase)
- OXCT1 (3-oxoacid CoA-transferase 1)
- DHRS2 (dehydrogenase/reductase 2)
- DSCR4 (Down syndrome critical region 4)
- ULK2 (unc-51 like autophagy activating kinase 2)
- ACO2 (aconitase 2)
- CENPC (centromere protein C)
- FZD9 (frizzled class receptor 9)
- CDHR1 (cadherin related family member 1)
- HFE (homeostatic iron regulator)
- EHD1 (EH domain containing 1)
- TBC1D31 (TBC1 domain family member 31)
- DNAJC4 (DnaJ heat shock protein family (Hsp40) member C4)
- DR1 (down-regulator of transcription 1)
- ADAR (adenosine deaminase RNA specific)
- CRK (CRK proto-oncogene, adaptor protein)
- IL1B (interleukin 1 beta)
- HSPH1 (heat shock protein family H (Hsp110) member 1)
- RAB11B (RAB11B, member RAS oncogene family)
- CASP6 (caspase 6)
- GNA15 (G protein subunit alpha 15)
- GRIP2 (glutamate receptor interacting protein 2)
- DCLK1 (doublecortin like kinase 1)
- EGFR (epidermal growth factor receptor)
- AMIGO2 (adhesion molecule with Ig like domain 2)
- MELK (maternal embryonic leucine zipper kinase)
- ALDH6A1 (aldehyde dehydrogenase 6 family member A1)
- CRISP3 (cysteine rich secretory protein 3)
- VCL (vinculin)
- GNAT1 (G protein subunit alpha transducin 1)
- DDX23 (DEAD-box helicase 23)
- ADA (adenosine deaminase)
- RFC5 (replication factor C subunit 5)
- ANKLE2 (ankyrin repeat and LEM domain containing 2)
- GINS3 (GINS complex subunit 3)
- ICAM1 (intercellular adhesion molecule 1)
- EML3 (EMAP like 3)
- FAM193A (family with sequence similarity 193 member A)
